# AA-47-MP58_10uM

Organism: Homo sapiens
Source: Harmonizome dataset NIBR DRUG-seq U2OS MoA Box Gene Expression Profiles
Set type: drug perturbation
Association: gene-drug perturbation associations by differential expression of gene following drug perturbation
Measurement: gene expression by RNA-seq

Dose=10uM, 1-Methylcyclopropyl 4-(((6-(4-(methylsulfonyl)piperazin-1-yl)pyridin-3-yl)oxy)methyl)piperidine-1-carboxylate targeting GPR119 (Novartis, 66905111)

Increased expression (3):
COX7C, NME1, RPL23

Link: https://pubchem.ncbi.nlm.nih.gov/compound/66905111
